Silenced gene: NEFM
Species: Homo sapiens
Database: CM4AI KOLF21J CRISPRi Gene Perturbation Atlas, Harmonizome

Up-regulated genes (216):
PRSS21, GLYR1, APOBEC1, TF, SERPINB7, LRRC31, LDLRAD1, CENATAC, GAD2, HSPB2, CHRNA10, PRSS55, BCAR3, NACA2, MERTK, RNF111, SERTM2, KCNC2, KLRK1, SLC22A7, PLA1A, CHRDL2, HADHA, SCX, SLC22A9,
FNDC8, CLEC4E, PRB1, RXFP4, TAF9B, LY6K, PRLHR, PCDHB16, ACADL, OTOP1, GJB6, WFDC13, MMP20, ASB15, TMEM18, TCAF2, CYP1A2, RHCG, BTNL3, C12orf71, NR2F2, LYSMD1, CWH43, FAM177B, SLC26A4,
LGI1, TRIM60, ZNF75D, WNT16, ERFL, MRC2, TFAP2D, TNFRSF19, IQCN, TMEM45B, TPTE, PLEKHM3, INTS13, PNMA6F, ERC2, GRIA2, MYH7B, AFTPH, PLA2G4E, KRT12, PABPC1L2A, DNTT, MRPL37, PLD6, CCR6,
PRKAR1B, DUSP29, KRABD1, EPM2AIP1, TRAPPC6A, F2RL3, ASAP2, CIBAR2, DMRTC1, COX4I2, CASS4, TM4SF1, CAPS, ERVFRD-1, LPA, RNF103, HSPB6, HTR5A, TLE7, C10orf105, TIMMDC1, LAIR1, CIB4, TBX4, NEUROD4,
NCR3, NVL, QPCTL, TBATA, AASDH, SOHLH1, RUFY4, GDF7, CABP7, AKR1C2, TRABD2B, SCRT2, OR1C1, STARD6, B4GALNT1, SLC6A2, C2CD4B, CD244, SLC5A7, RHEX, MAGED4, TAS1R1, RAB44, EN2, SLC39A5,
TAMALIN, AOC1, COXFA4L2, RAD9B, PTPRH, EDN3, VPS35, AMH, ADCY2, POC1B-DUSP6, TNFRSF13B, CD44, CDC14C, CACNA1E, DQX1, GCM1, FXN, TRAPPC10, CYTL1, HES2, PRSS33, SLC22A24, CCDC154, HHLA2, SELPLG,
LCN6, KHDC1L, CACNA1S, SLITRK1, GPR62, KLHL34, VWA8, PLA2G2D, TEX48, ZNF24, C1QL4, CYP26B1, FBXO7, SMPX, APOC4, SMIM43, TDRD1, ROBO4, GPR39, CDIPT, APOL6, ARMCX5-GPRASP2, UGT2A1, HORMAD1, GOLGA8Q,
MORC1, PCDHB12, NECAB2, GPRC5D, GPR68, SLC1A7, WSB1, NCKAP1L, OPRK1, COQ7, PNMA5, GJB2, CD80, CXCR6, RGPD4, CFAP47, ELOA2, CCL5, LDLR, CKAP5, PTX3, KCNE1, SPATA22, ST3GAL3, NEUROD2,
ACHE, C10orf53, MAS1, LOC124900192, NFILZ, TAGAP, ADH1A, EDN1, CIMIP4, MSX2, LYZL6, OR2A5, GATA2, KLF4, ERAP2, PINX1
